Set: CPC006 HA1E 24H-teniposide-1.25
Species: Homo sapiens
Database: Enrichr library LINCS L1000 Chem Pert
Set type: genes differentially expressed after treatment with a drug or compound
Resource: https://clue.io/

Up-regulated or higher (199):
HNRNPH3, CCR9, INF2, IDUA, ELOVL6, CCHCR1, PCCB, ATP5F1D, KCNN4, TM9SF1, ASMTL, DDX31, CASP6, IFNW1, BLTP1, PRPF40A, CHMP7, KAZALD1, DIPK2B, STK39, ZNF814, AK2, IMP4, INVS, ENDOU,
AARS1, FAH, MAPRE3, AFF1, ASCL3, DDB1, GSAP, CYP1A2, ASCL2, TFEB, PSG3, CAPG, GYS1, CLN8, HTR2C, JMJD7, OAT, KBTBD2, ATP2B1, MPC2, ARL8B, STOML2, GAS7, IL16, NCK1,
IGKC, PIP, AHR, CDH8, CAPZA2, WFDC8, DCTD, RTN3, PRX, APOE, EAPP, CDK13, TCP11L1, LOXL1, ATG9A, HDAC6, UBQLN2, ART3, PATJ, P4HTM, CFLAR, ZNF813, BHLHE40, CA3, ASXL2,
ESR1, SLC35B1, CPOX, DDIT4, PURA, ARHGAP19, NUBP2, HTR3A, FBXO24, KDM6A, ZNF816, AP2S1, DNAI2, FERMT2, PIP4K2A, AOX1, TMEM59L, PLPBP, NSUN5P1, ITPR1, ALDH1L1, SLC25A46, ZNF329, IL9R, ARHGDIA,
CA4, ASB4, NPAT, MEAK7, ACTL7A, ERAP1, IMPG1, AMACR, PPP1R10, ITGB1BP1, OR2B2, XYLB, HUNK, NPM1, OCEL1, FN1, KCNS1, AZGP1P1, GDF10, INHBE, NOX4, IL21R, FOXL1, ELAVL2, ARPC2,
CHMP4A, GMDS, DGCR6L, ZXDB, ARMC1, STAT3, KCNMA1, PTK2B, NRF1, ADA, SIGLEC8, ABCA6, STXBP1, GUF1, CCNF, RBMX, CAV2, CCDC177, FOXC2, DDB2, NR4A1, ZSCAN32, LOC145678, CDC14B, ANK1,
PICALM, GNL3L, ENC1, ALDH3A1, TLE4, LIG3, ALG12, ABCA5, CREB3L1, MATCAP2, DPM2, TDRD3, HCG4B, LMO4, DLEC1, NUP214, ATF1, SPICE1, TMEM230, CCL25, ING1, PDLIM4, ADCYAP1, LOC440434, ATXN2L,
NSUN5, CCDC106, RPS6KA1, HUS1, CLCNKB, GOLGA3, CFH, APOF, ARL4A, APEH, ALOX5AP, LSM5, TP53, ZWINT, ARHGAP28, UBE2C, ADH5, MTERF4, DNASE1L2, LOC440792, PCNA, TCP10L, ADAP1, ASAP2

Down-regulated or lower (176):
ABCA2, ABCF3, ACTB, ACTR5, ADAM5, ADAMTS2, ADCY2, ADO, ADSL, ALDH18A1, ALDH7A1, AMOT, ANKRD36BP2, ANXA5, AP3D1, APAF1, APPBP2, AQP1, ARHGDIB, ARHGEF40, ARID1A, ARMC8, ARMC9, ARMH3, ASAH1,
ASB1, ASB8, ASPH, ATF7IP, ATP5MJ, ATP5PB, ATP5PD, ATP6V1D, ATP9B, B4GALT7, BABAM2, BAD, BEND5, BTBD7, BTN3A1, BUB1, C2CD2, CALML3, CALML4, CALR, CAMSAP1, CAPRIN1, CASP10, CCDC28B, CCNC,
CCNP, CD47, CD7, CD84, CD86, CDC14A, CDC25A, CDH18, CDH2, CDH4, CDK2, CDKL5, CEBPB, CEND1, CENPA, CEP135, CEP170, CES3, CHIC2, CHML, CHRNG, CMPK1, CNIH1, CNPY2, CNTLN,
COA1, COL10A1, COL1A1, COL4A6, COL5A1, CPLANE1, CPS1, CRHR2, CRYBB1, CTNND1, CTTN, CYP1A1, CYP2D6, CYP3A43, DAXX, DBH, DCT, DDR1, DDR2, DEGS1, DFFA, DLK2, DLX4, DNPH1, DUSP3,
EIF4G1, ELMO1, ELOC, ENOPH1, ERG, EVA1B, FDFT1, FERMT2, FGF18, FIRRM, FLAD1, FLOT1, FRAT1, FRAT2, FUBP1, GABRG2, GADD45B, GAP43, GFI1B, GGTLC2, GK, GMIP, GNAS, GORASP2, GPATCH3,
GPLD1, GPR25, GRK3, GTF2A1, GTPBP4, GUCY1A2, H2AC8, H2AZ2, H2BC5, HAMP, HMGCS1, HROB, INSIG1, INTS15, KHDC4, KIFBP, LAGE3, LSR, LYRM1, MCUR1, MYL9, NENF, NGRN, NR2E3, OXCT1,
PRKACA, PRUNE1, PSME2, PXN, QTMAN, RECK, RPN1, SGF29, SLC35F6, SMNDC1, SPDEF, SPDL1, STAT5B, STK10, STX1A, TEX41, TFDP1, THAP11, TIMM17B, TMEM268, TRAPPC13, TSPAN3, WASF3, YJU2, ZC2HC1C,
ZNF10
